bupropion
Homo sapiens, DSigDB

Evidence: expression signature from Connectivity Map microarrays

Down in HL60 cells (8):
- PSAT1 (phosphoserine aminotransferase 1)
- RRM1 (ribonucleotide reductase catalytic subunit M1)
- RAB1A (RAB1A, member RAS oncogene family)
- STIP1 (stress induced phosphoprotein 1)
- PAPOLA (poly(A) polymerase alpha)
- ENO1 (enolase 1)
- SRSF1 (serine and arginine rich splicing factor 1)
- NXT2 (nuclear transport factor 2 like export factor 2)

Up in HL60 cells (1):
- LINC00273 (long independently transcribed non-coding RNA 273)

Up in MCF7 cells (1):
IRF9
